Cell-essential genes in SNU-685
Homo sapiens, BioGRID ORCS

To identify gene hits at an FDR < 0.05, ORCS estimated FDRs for the CERES Avana dataset using customized gold-standard positive and negative sets of genes. The custom positive set included genes essential in at least 90% of cell lines in both the CERES Avana dataset (PMID:29083409) and the 10 lines included in Bertomeu et al. (PMID:29038160). The custom negative set included genes essential in zero cell lines from one of the two datasets and in <=10% of the other dataset.

Cells: SNU-685 (Uterine Carcinosarcoma Cell Line)
Setup: Timecourse, 21 Days
Phenotype: cell proliferation
Library: Avana (CRISPRn, knockout, Cas9)
Format: Pool, negative selection
Genes scored: 17670
Analysis: CERES
Hit criterion: Score.2 (FDR) < 0.05
Study: Meyers RM (2017), PMID 29083409

Hits (1921):
PSMB3, SNRNP200, POLR2L, RAN, WEE1, CDCA8, BUB3, YARS1, RPL8, PSMA6, SS18L2, RPL23, PLK1, GINS2, SPC24, CDC16, RPS20, RPL12, DONSON, AIRIM, ETF1, PSMB6, WDR82, TRMT112, PSMA3,
ATP6V0C, SFPQ, TXNL4A, CHAF1B, MMS22L, DPAGT1, LSM2, PSMD7, SNRPF, PSMB5, RPS11, SF3A1, ATP6V1B2, PSMA5, PAFAH1B1, FAU, NIP7, RPL37, SF3B4, TBC1D3C, RPP21, CDK1, ESPL1, SNRPD1, RACK1,
TUBB, SOD1, HNRNPK, GINS1, CDK7, CCT4, PRPF19, CDC23, TARS1, POLR3A, PSMA2, ACTL6A, SMC2, EEF2, PSMD14, RPS29, ATP6V1F, EIF2S1, SF1, KIF11, CCT3, RBM22, NEDD1, RRM1, PSMA1,
VCP, TIMM10, CDC45, UTP15, THAP1, DYNLRB1, RUVBL1, CDC123, LRR1, NARS1, CTCF, RPL27, DBR1, KPNB1, MASTL, BUD31, RPL18, UTP4, VPS25, RPS9, FARSB, LUC7L3, DDX49, RPL11, SNRPB,
SRSF2, SF3B3, PRPF31, POLR2B, RUVBL2, NCBP2, PCNA, PHF5A, SARS1, SBDS, PRELID1, TSR1, LTO1, POLR3H, GPN1, RRM2, RPL14, PPWD1, RNPC3, POLR1C, PSMB4, PSMG4, PRPF8, RPS3, POLR2J,
UBL5, RPL4, HAUS1, RPL9, NUDT21, COPA, XAB2, POLR2I, AARS1, SMU1, CWC22, RPL24, RPS15A, PUF60, GPN2, SNAPC1, NCAPG, CKAP5, NEDD8, RFC3, RPA1, WDR18, TRNT1, MTBP, KIF18A,
SNRPA1, PSMA4, NFS1, COPB1, NELFB, ATP6V0B, SNRPD2, PSMA7, DAD1, RSL24D1, KARS1, CENPW, MYC, ORC6, DCTN5, PWP2, RPL32, HSPA9, WBP11, OSGEP, UBTF, POLR2E, RPS16, RCC1, RFC2,
PELP1, DDB1, MAK16, RNGTT, RPL10A, RRP12, NUP93, ATP6V1A, RPS19, MED11, ANKLE2, RACGAP1, GTF2E1, DDX56, DTL, RPS6, MIS18A, MED30, MTREX, LSM8, TAF6, HARS1, ALG11, BUD23, PPP2R1A,
ANAPC11, DDX10, CPSF4, RPL3, BRF2, ELOB, EIF3CL, CIAO3, ZMAT2, GTF2A2, PMPCA, BIRC5, TAF1C, MED8, SAE1, NOP58, CRKL, TCP1, RPL37A, INTS9, CPSF1, SPOUT1, EIF3A, NDC80, CHMP2A,
EIF4A1, SSU72, ALDOA, WDR43, NOP56, GGPS1, XPO1, PDCD2, RPL35, RPL36, POLR2A, DNAJC17, SRP54, MCM7, RABGGTB, VARS1, RPS24, COPB2, SNRNP27, XRCC6, TXN, EIF3E, CDC5L, RPS18, ARL2,
PPP4C, MCM5, CCND1, DHX37, DDX47, EIF3I, POLD3, CHEK1, EXOSC8, RPLP0, CDC27, ERH, SF3B5, SON, SNAPC5, SNW1, AURKB, HNRNPH1, CLNS1A, INTS11, NUS1, ISCU, LYRM4, RAD21, PRPF6,
POLE2, EIF2B3, CENPK, TOMM22, RPL19, PSMB2, URB1, INTS3, POLR2C, TOP2A, SEC13, SNAPC2, RAE1, ACTR1A, SRP14, RPS8, PRMT1, GSPT1, POLR2D, DDX41, TRAPPC1, COPG1, GUK1, DHDDS, CIAO1,
SEC61A1, DDX54, EIF3G, YJU2, POP5, PMPCB, TUBGCP2, SUPT6H, ALG2, ZPR1, PDRG1, SF3A2, CDC20, PSMD4, YKT6, HYOU1, POLR1A, PRPF38A, GPN3, RBM8A, RBM14, CHMP6, RPL7, SNRNP25, WDR55,
DHX33, ELP6, ELP1, SLU7, GTF2B, RPA3, RPL18A, MCM2, TONSL, PFDN2, NAA50, ECT2, ELP5, DDX55, DUT, THOC7, DHPS, TRAPPC3, POLE, CDIPT, SYS1, PRC1, RFT1, SNU13, TUBG1,
CPSF2, FBL, CENPN, PRPF38B, LSM7, TBC1D3H, PPP1R7, TIMELESS, TOE1, DHX8, CSNK2B, EIF5, SNRPE, SRSF7, DYNC1H1, WDR5, SMC4, ANAPC2, NOL10, CLP1, SMG6, TINF2, PRIM1, U2AF2, SLC39A7,
TRAPPC4, POLR2G, NOP2, SMG1, NCBP1, RPAIN, CRNKL1, PLK4, CHERP, EIF3M, CDK9, SF3B2, RPL27A, PKM, RPL17, SNAPC3, RABGGTA, IARS1, EIF3D, CSTF1, ISY1, PFN1, CCNA2, PCF11, PPP1R8,
MDN1, CNOT3, COPS5, RPS13, NUF2, PHB1, NACA, DYNC1I2, SUPT5H, KTI12, FCF1, RPS12, PDCD11, CCNH, TOPBP1, GEMIN5, PABPN1, MRTO4, EXOSC4, RPL7A, EIF2B2, HNRNPC, HSPD1, XRN2, TANGO6,
H3C15, ACTR2, SNRPG, WDR7, CFAP298, SMARCB1, PAM16, TRRAP, RPS17, RPN1, POLR1E, U2AF1, POLR3K, PAK1IP1, SRSF3, BUB1B, RPL5, PFDN6, SPC25, POLR3B, CCT2, PSMC6, CSE1L, RBBP5, CPSF3,
NAE1, TOP3A, EIF2B4, SEH1L, PSMD6, PCBP1, RPL13, CMTR1, RPAP1, SBNO1, HEATR1, SNRNP35, TARDBP, PDAP1, NOP10, ATP6V1G1, MTOR, CDT1, ELP3, RSL1D1, MOCS3, AFG2B, CHAF1A, SNRPC, TPX2,
UTP20, WDR75, RPL31, ACTR6, PSMC3, DMAP1, RBM25, IK, MED22, POLR1B, NUP205, NUP133, ATP2A2, NSF, ILF3, ELAC2, PI4KA, RPLP2, RPS3A, RPL26, EPRS1, USP36, SDE2, RPS27A, RPA2,
WARS1, SSRP1, PFDN1, EIF4A3, PSMD3, COPS6, RPS15, SRSF10, UBR4, SNRPD3, ZNHIT2, HINFP, ARMC7, GTF3A, TPI1, YARS2, DTYMK, TAMM41, NOL9, CDC42, NHLRC2, NOP16, PPP1R12A, NAA15, SRSF11,
FNTB, RFC5, AQR, LONP1, SAP18, PES1, MFAP1, GPI, MAD2L2, CINP, NUTF2, ANAPC4, PRPF4, PCBP2, TUT1, IPO11, FEN1, ROMO1, EIF1AD, OIP5, LSM3, URM1, DARS1, HSPA5, UBA3,
GTF2H4, ECD, CENPA, RPS14, FDXR, WDR77, SCFD1, METTL14, EIF6, MED17, KRR1, HNRNPU, NVL, SRBD1, TRIAP1, RRS1, IMP4, CRCP, SLC7A6OS, RAD9A, EIF3B, PTK2, EXOSC6, NOL6, NIFK,
GNL2, SGO1, TBCB, TICRR, RMP64, PAXBP1, SF3B1, CHCHD4, ZNF830, CDCA5, UBE2N, NOP9, PIK3C3, TNPO3, RPS28, DDX23, RAD51D, NUP88, ABCE1, KDSR, EXOSC10, ALG1, CACTIN, CDC6, NUP85,
HSPE1, WDR74, DHX15, CARS1, BORA, SHQ1, BANF1, MNAT1, TMED7, RPS5, NCAPD2, IFITM3, EIF4G2, WDR1, AURKA, UBE2I, GAPDH, NMD3, ARIH1, SENP6, ENO1, NOB1, BYSL, PSMD13, POLD1,
SMC3, GNB1L, CDC7, RPL38, TTC27, SUPV3L1, TAF5, NUP62, COPZ1, RTCB, NDOR1, GTPBP4, POLR3F, USPL1, PPA1, THOC3, MRPS21, ACTR10, QARS1, RPS25, PRELID3B, POLR2F, DCTN6, ACTR8, EMC1,
NOP53, EFTUD2, NAPA, SUPT16H, SEM1, PRMT5, VPS41, TLN1, SUGT1, DPH3, USP7, METTL16, FOXD4, KIF23, COPS3, ZCRB1, SMN2, TUBA1C, H2BC11, CHMP5, UBE2M, PLA2G10, WDR3, PPP1R2, SAP30BP,
PSMD11, ATP1A1, PYROXD1, CAPZB, ERCC2, SNRNP70, HAUS5, ZNF207, CDAN1, PMF1, URI1, EBNA1BP2, WDHD1, SASS6, COPE, PPIL4, TOMM40, GTF3C6, PSMD1, DNAAF10, TTC4, UBA2, POLR2H, SRRM1, RPP40,
NUP43, ITGB5, YEATS4, SNRNP40, ZBTB11, PPP1R15B, ATP6V1E1, TRAIP, GARS1, LARS1, EEF1G, MRGBP, SEPSECS, CCT8, EIF5A, CIAO2B, DDX27, TMEM258, TP53RK, RPS23, CCNK, CENATAC, YBX1, RPL15, MED7,
ALG14, GINS4, RPF2, INTS1, NPLOC4, BRD4, KANSL3, TBCA, TBCC, RBM19, USP5, NOL12, EIF4G1, NOC4L, BMS1, FERMT2, TBL3, RTTN, NOC3L, TTK, MED6, RGPD6, SRP72, MCM4, POLD2,
MIS18BP1, CLTC, LSM6, MCM6, PSMC1, RAC1, ZMAT5, ANAPC13, GRPEL1, INCENP, RPLP1, ANAPC15, IARS2, AKIRIN2, SRFBP1, TSEN54, DDOST, PGAM1, VPS18, NUP214, PCID2, VMA22, HNRNPL, GINS3, SACM1L,
SMNDC1, POLR1H, CDC40, STRAP, MED26, DSN1, TELO2, TRAPPC8, TAF7, HNRNPM, NSA2, NRDE2, PABPC1, EXOSC2, UPF2, EWSR1, COPS4, TIMM44, CHORDC1, ATL2, POLA2, IMP3, PLRG1, SCAP, U2SURP,
RPP14, ILF2, MED9, NAPG, LETM1, TTI2, SOCS3, SYF2, ARCN1, TUBA1B, PPP2CA, EMC3, SF3A3, RPS21, RBM39, TAF8, PPAN, NUBP1, SGF29, PSMB7, INTS5, PHAX, CTDP1, NLE1, TTI1,
TERF2, NFYC, SRP19, VPS4A, UBC, WDR12, VHL, NDUFAB1, PPIE, RPP30, ZNG1B, PSMC5, HAUS4, TIMM13, NOL8, RPL23A, YRDC, DCTN3, LSG1, GRWD1, PPARGC1B, ZNF407, GEMIN4, DDX42, EMC7,
JAZF1, EEF1A1, EXOSC5, HJURP, RHOA, PPP1R10, KAT8, POLR2K, HARS2, CIAPIN1, MARS2, IPO13, ELP2, CCDC174, MRPL33, IPO7, MCM3, UFD1, KAT5, SYMPK, RAD17, CRLS1, GTF2A1, SEC61G, PKMYT1,
FMC1-LUC7L2, WNK1, PWP1, STRIP1, RRP1, GRB2, MRPL57, EP400, MMS19, NRF1, PSMD2, DICER1, GPX4, NSMCE3, ATR, INTS4, CDK11A, MSTO1, SART1, ZNF574, BCLAF1, XRCC3, EIF4E, MRPS7, TRAPPC5,
EIF3F, RMI1, MRPL21, CENPE, PRPF40A, PAF1, EXOSC3, CEP131, CHCHD1, RRN3, SKP1, VPS28, INTS14, LTV1, PTPA, NUBP2, MED4, MAD2L1, ZBTB35, MPHOSPH10, UTP3, PRPF3, RNMT, STX5, EIF3H,
AFG2A, RPL34, NOM1, RAD51, GFER, MED18, AHCTF1, TRAPPC11, RNPS1, CTU2, CNIH4, ADAT2, ANKRD20A2P, VPS13D, ST20-MTHFS, LSM11, RNF25, RAB6A, GEMIN6, PRKRA, PSMC2, NAT10, GTF2H2C, WDR70, TIPIN,
NHP2, RRP15, SART3, TSEN2, KCMF1, IFITM2, PGS1, AQP7, PPIA, TUBGCP3, CDC73, PPP1CA, TUBB8, SPCS3, ELL, PPP1R11, THG1L, CHMP4B, CHMP3, PELO, TOMM20, TMA16, SNAPC4, RPAP2, FXN,
NFYB, ATP6V1D, ASPM, XPO5, UQCRH, RARS1, METAP2, CTNNBL1, RBAK-RBAKDN, KDM8, EXOSC7, COPS8, RPL28, NXF1, UBE2L3, BRCA1, ORC1, BCL2L1, DNM2, YJU2B, MST1, CENPT, SRP9, NOP14, EIF2B1,
AFG3L2, ANAPC5, EIF1, ESS2, SNIP1, MRPL43, TIMM9, CCT6A, PTPN23, WDR25, HYPK, MRPS12, LCE1C, LSM4, NUDC, HAUS6, BCAR1, LSM5, DNAJC11, RBMXL1, RBM28, METTL1, RBM48, ARPC4, TTF2,
SRSF1, TTC1, RTF2, POLR1F, REV3L, MRPL10, RTRAF, CEBPZ, RPS7, GOSR2, GTF2F2, KRAS, ITGAV, PNPT1, MRPS34, KANSL2, NUDT4, XRCC2, NAA20, KRI1, FBXO5, TUBE1, RIOK2, GBF1, KDM2A,
CCT5, E4F1, DDX18, SINHCAF, BRCA2, MRPL53, ANAPC1, CHD4, BRAT1, BOP1, MARS1, CENPX, MRPL39, RBBP6, EARS2, MRPS22, C19orf25, NSMCE1, POTEG, GLE1, MRPS16, TUBGCP4, TSPYL5, EAF1, CSTF3,
H2BC13, PSMG2, POLR3D, THOC1, COG3, MRPS23, BRIX1, GTF2E2, HMGB1, PPIL1, KIN, DENR, ATP6V1C1, MCM3AP, NDUFAF8, TEX10, THOC5, PSMB1, ICE2, KRTAP5-7, SPCS2, VPS33A, BRF1, WTAP, JMJD6,
MRPS27, RPS19BP1, ESF1, HSD17B12, VMA12, RBM17, FAM86B1, DCTN4, TOP1, RPS2, LCMT1, DNAJC9, POP7, RPN2, TUBGCP5, POLR3C, H2AX, VMP1, DCLRE1B, TAF1B, SRP68, AARS2, ACIN1, RPSA, FARSA,
NDUFS5, TARS2, SPTLC1, SNF8, GPS1, RNF168, PTCD3, ATP6V1H, NDC1, MTPAP, PPRC1, SIN3A, PPP1CC, UPF1, SRCAP, RPRD1B, RPAP3, OTOP1, HDAC3, CENPH, PHB2, ZNF492, TRMT5, SPTSSA, TPT1,
METTL3, DDX11, CDK2, BUB1, CYB5R4, MYBBP1A, MRPL18, OR4F4, RBBP4, FAM32A, PSTK, ZC3H18, TAF10, DDX51, TFIP11, YEATS2, TICAM2, DOLK, VPS29, RFC4, TEDC1, NCAPH, GJA3, MRPS6, NBPF3,
ELMO2, CTR9, PALB2, EEFSEC, CCAR1, ZC3H8, UTP23, ZNF559, MAGOH, EFL1, LRPPRC, SPDL1, TSG101, PFDN5, UBE2C, MYBL2, MRPL38, PSMG1, ATP5MF, MRPL41, PGD, MRPL45, NRBP1, ZNHIT3, GTF2H1,
PYM1, COX17, SMG5, RNF8, SRF, TNS3, SNAP23, ATP5F1D, RRP7A, SPRTN, MRPL12, TIMM29, PPP1CB, COQ4, COPS2, TAF2, H2AC20, GET1, STX18, NPAT, ZFP69B, ZW10, VPS51, DR1, ERAL1,
IPO9, RANGAP1, GMPPB, BUD13, EIF2B5, OSTC, ILK, SMC6, PSMG3, RPL6, FIP1L1, TEDC2, MBTPS1, RNASEH2C, KRABD5, CHMP7, SKIC8, ATF4, TUBGCP6, UBAP1, RIOK1, NBAS, SUMO2, EIF4B, CCDC86,
ARID2, MRPL4, LINC03124, CCNB1, CCDC59, ARPC3, ORC5, SAMD4B, MIS12, EEF2KMT, MEX3A, NDUFAF3, VPS35, VRK1, WDR73, NELFA, NUP160, TGS1, NUP98, COP1, POLR3E, TCOF1, HSP90B1, ZNHIT6, LAMTOR2,
TBCD, PPP4R2, CACNB3, SKA3, RPTOR, XRCC5, RPF1, MIB1, CWF19L2, NAA25, MICOS10, ARGFX, EIF2S2, MEPCE, RUMY2, MRE11, SDC1, WDR4, PPIL2, H2AC12, TRMT61A, WDR33, GFM1, ALYREF, INS,
PSME1, UBE2D3, ZNF217, CSNK1A1, OR5K2, SEPHS2, MRPL49, BANP, ARFRP1, GOLGA8K, RCOR1, GTF3C1, ZWINT, CEP43, DET1, DNAJC13, SCD, MRPS14, CNOT9, NOPCHAP1, NPIPA1, GTF3C2, WDR24, TFB2M, NAF1,
HSCB, DDX24, MAT2A, ATP5F1C, RAD51C, DNAJC8, HAMP, HAUS3, UCHL5, PDCD5, TIMM22, RNASEH2A, MXRA7, PRRC2A, DIS3, MRPS35, DPH6, YY1, HEMK2, GLRX5, SEC61B, VEZT, NUP155, PNKP, NUCB1,
729574, SLC25A10, MCMBP, WDR83, POP1, ARHGAP11B, DDX21, PNN, STRN, RNF40, ACTR1B, SARNP, SSBP3, FAM25G, RPP25L, ZNG1C, DNAJA3, SLC35B1, SMC5, SUGP1, NCKAP1, HSPE1-MOB4, RHEB, MRPL55, CCT7,
NUP107, PSMD12, CPSF6, USP39, PSMC4, DPY30, MRPS26, GNL3, MED19, DHX16, GTF3C4, MRPS5, WDR46, RTF1, SURF6, THAP11, CPOX, MVK, PREB, SNUPN, DHX36, HMGN2, MED27, AAMP, ORC3,
PTBP1, CCNL1, H2BC4, ERCC3, KRT17, SRPRB, YAE1, PPP6C, TWNK, NDUFA11, NDUFB4, CDC37, MRPL35, SEC16A, RAB7A, BDP1, SARS2, DDX59, GTF3C5, PDE4DIP, CYCS, RPL29, SEPTIN2, COX7C, DDX6,
ZNF236, MRPS25, RPL36AL, PRKRIP1, CEP152, NFRKB, OR11H1, NUP35, UNC50, TSEN34, H3-3A, HGS, SEC63, C9orf78, UTP18, VIRMA, EXOSC9, STIL, HECTD1, MGAT1, RINT1, NDE1, TIPARP, HMGA1, EMC4,
RPL17-C18orf32, APC, SETDB1, MYO1H, MRPL34, ELOA3BP, LRRC37A3, ACSL3, DDX46, CHMP1A, TXNRD1, SPATA31A6, RPL7L1, ELOVL1, CDK4, FAM133B, MRPS24, NAGLU, EDAR, USP10, GOLGA6A, KRTAP4-2, NPB, EEF1B2, MRPS9,
KRT6A, RBM42, H3-3B, SDHD, ZACN, MED1, SRRM2, INO80, ISCA2, RPL41, NAA35, SERF2, WWTR1, H3C1, RCL1, GTF2H2, PSMD8, SUDS3, RPS27, ABCF1, DNAJC19, MTRNR2L8, RIC1, CMPK1, RANBP2,
KLHL7, SETD1A, COX5B, ARF4, HIRA, STK11, KLC2, ATP5F1E, MZT1, INTS7, ANKRD49, MIOS, METTL17, ACHE, CFL1, CTU1, NOTCH2NLA, OLFML3, GRSF1, TXNL4B, DYNLL1, DHX9, TERF1, ZFC3H1, GEMIN7,
ATRIP, ESPN, FGF10, ARPC2, NOC2L, MZF1, SF3B6, ACTG1, BAP1, NUMA1, MLST8, H2AZ1, THOC6, REXO2, GALP, RNF4, AURKAIP1, SDHAF2, NELFE, STAT5A, SMARCA4, USP37, TPR, AHCY, TUSC2,
MED20, CNOT1, RPL35A, UROD, SAMM50, XRN1, PPP2R3C, PFKP, MCL1, CUL1, TAF4, INTS8, BRD8, DOHH, SH3RF2, NUDCD3, STK40, VCL, RHOQ, TIGD1, RPE, DPPA5, DIMT1, ALG1L1P, DPY19L2,
HOXD13, SOD2, GSTT2B, MYADM, INTS13, SAP130, GABPA, POLRMT, PDS5A, NELFCD, STON1-GTF2A1L, PIK3R4, ZBTB38, MRPL14, STXBP3, CEP85, ADAT3, H2BC14, ZNF253, UFL1, CFDP1, CUL2, ALX3, NKAPD1, LENG8,
RSRC2, GGTLC2, CHTF8, CAP1, EPN3, PRDM10, DRG1, ZNF676, RRP9, ORC4, FOXL2, MED21, UFM1, RANBP1, XRCC1, TVP23C, AGAP6, DDX20, TACC3, OST4, ATP5F1B, FRG2, MEAF6, GET3, FOXD4L6,
PCDHA4, CFLAR, CDYL, ZBTB17, LYRM2, BARD1, MOG, MRPL17, LAMTOR4, VTI1B, SMARCE1, AK6, AP2M1, RRAGA, H3C13, SLBP, RAB11A, AAAS, POU5F1B, NOL11, CDC26, MINDY2, MIDN, PRKAR2A, MRPL40,
PCNX3, ACTR3, USP17L5, AGAP5, POLG2, USF2, BHMT2, LIN7C, CYB5B, CEP192, MTRNR2L1, C19orf53, PRORP, STT3B, LINC02875, QRICH1, TPRKB, SLC7A8, FKBP1A, BNIP1, ARID1A, UBE3D, ZMYND8, YTHDC1, TIMCC,
USP8, CCDC137, OR7A10, PRODH2, UBA52, TAF1A, TAF13, UTP11, HNRNPUL2, TFAM, VARS2, DOLPP1, SSB, PSD4, UTP6, CD2BP2, LIMS1, TSLIG3B, FIS1, CLK2, MRPL16, COQ2, H2AC4, CNN2, GOLGA8R,
SMG8, MRPL3, KCNA10, PTPMT1, ZNF816-ZNF321P, STXBP1, ZNF382, INTS15, DPH2, WHAMM, TMEM240, ANKRD36, GMEB1, LARS2, ACLY, UTP25, ASNSD1, QRSL1, ZNF254, HLA-C, DDX19A, MAP1LC3B, NDUFS1, UQCRFS1, PCNP,
CENPC, MDC1, SRPRA, MRPL27, ISG20L2, ZFP90, TADA3, CNOT2, COG8, TMEM127, C1D, TRA2B, PPM1E, COG4, RNF14, ANAPC10, OR2T5, INTS2, CEP135, NDUFA2, NOMO3, CHD8, EDC4, PPP6R3, TEPSIN,
TMSB10, RAPGEF1, C1QBP, PC, SFSWAP, SLC39A5, BTF3, HSPA14, CPNE7, POT1, TAF1D, SLC39A10, DDX39B, CEBPA, MRPL28, RTEL1, PPY, MRPL54, SLC25A3, SPDYE1, GTF2H3, GOLGA6L1, ANLN, TMED2, CCDC144NL,
ZNF442, DDX5, FARS2, MRPL2, MAPRE1, ARGLU1, MAX, TRNP1, LTB4R2, ELOC, NAA30, KIF14, ARL4D, NOL7, BTBD9, C1orf216, TFPT, OGG1, NFATC2IP, DHX35, TWF1, CERT1, CYC1, FAM89B, CASC3,
TBCE, CPAMD8, TREML2, ZSCAN20, NPM1, NR2C2AP, FDPS, CORO7-PAM16, GABPB1, LAMTOR1, GTF2I, COA7, HMGCS1, FBLIM1, SCPEP1, YTHDF2, TNNT2, LAMTOR3, NT5C, MRPS11, RIPK1, FSAF1, CADM4, RBBP8, BTAF1,
GNG3, UBE2S, VAPA, NDUFB3, MANF, KIFC2, SLC9B1, SLC39A1, EPC2, EXOC1, RICTOR, BTF3L4, RAC3, ASH2L, RNF20, HSD11B1L, BORCS5, POGZ, OR1J1, TBP, INO80B, SUCO, HUS1, CTDNEP1, ARHGAP11A,
CRIPT, KHDRBS1, WDTC1, PDCD7, ARHGEF28, ADSL, SLC25A26, IFT70A, MRPL19, KIF6, GSDMA, MED24, H3-5, TFB1M, MRPS2, EXOC4, UQCRC2, FASTKD5, ANKS6, SNAP29, RCC1L, PDK2, CLDND1, AGRN, ABCB10,
DNTTIP2, UNC45A, TM7SF2, AP2S1, SSBP1, SNRPA, PPIAL4D, TPP2, USH1G, CABP4, ZNF680, RNF123, STUB1, HYI, ZNG1E, KMT2B, SLC22A25, AATF, TSC22D2, MRM2, NBEAL1, TEKT2, SRRT, GNG13, MKRN1,
TIPRL, CD101, METTL25, CAMLG, GPAT2, ARPC4-TTLL3, HNRNPR, SRSF6, DYNLT4, MRPS10, CLDN7, CSDE1, TRPM7, OPA1, PYCR1, NPEPPS, ANAPC7, CDK5RAP2, KATNB1, TMEM167A, HK2
